Gene list: LSM11
Species: Homo sapiens
Database: Harmonizome dataset CM4AI KOLF21J CRISPRi Gene Perturbation Atlas
Description: LSM11, U7 small nuclear RNA associated.  (NCBI Entrez Gene Database, 134353)
Set type: gene perturbation
Association: gene-gene perturbation associations by differential expression of gene A following perturbation of gene B
Measurement: gene expression by RNA-seq

Increased expression (379):
MEI1, ATXN1, TBX19, BICC1, DEGS1, SOX15, TIRAP, ATXN7L3, SLC35G2, IQCE, APLF, NOL8, MEF2D, EPHX1, LRCH4, PEX19, TEC, EHHADH, NME7, TINAGL1, CD163L1, DDIT4L, CFL2, MEI4, MCM10,
GGCX, SRR, RNF152, MDP1, ATP9A, SOX7, CYB5R2, SLC46A1, ALOX12, TRO, TOR4A, QRICH2, MEGF9, SLC5A9, ZNF746, ARFGAP1, HEXIM2, IKZF5, BIRC2, STX4, LGI2, TIPIN, SGTA, TRIM46, MCOLN3,
TTLL7, BRICD5, COQ9, LGALS3, EIF1AD, MTURN, TTC6, CAPG, DDX28, FST, CRYGD, CA11, KIAA0930, ELK1, CRYL1, FBXO7, SFXN5, MAN1B1, MORN2, NEU1, MED18, CCSER1, PMFBP1, HENMT1, COX18,
C12orf76, TMEM79, TGFBRAP1, B3GALNT1, KIF20A, ATF3, ADAMTSL4, CLEC11A, LYRM7, ARL8A, BCAM, ELOVL7, RBL2, EMID1, MGAT4A, TNNC2, LIN9, DIP2A, CWC22, APOBEC3D, ANKRD13A, LEKR1, RAB32, ACTL6B, CEP83,
IFNGR1, DNAJC30, GRID1, FKBP9, GPX7, YIPF2, HAPSTR1, USF3, SELENOV, ZNG1F, NPIPB12, CEP15, TOP6BL, CATSPERQ, TMEM276, REXO5, YIPF6, ETFDH, ELFN1, INTS14, BORCS5, MCUB, KMT5C, ATPSCKMT, SLC38A12,
PCSK1N, DDX60L, SH3PXD2A, MMGT1, DEDD2, VASH1, GLA, TMEM18, MTMR8, DEPDC1, KCNG1, ERV3-1-ZNF117, MAP1LC3A, APC2, LCAT, ARAP1, FGFRL1, CXorf38, JAGN1, ARF5, PPIL3, ZNF574, UBXN8, IDS, THOC3,
PHLDB1, ST3GAL4, MPPED2, NUCB2, HAL, PNPLA8, THG1L, FURIN, ZNF773, ZNF771, PIK3AP1, LZTS1, DERA, CREB3L1, OSCP1, DVL1, PHTF2, ZNF263, CHMP6, LMTK3, PWP2, SVOPL, CHN2, IFFO1, FBXO32,
CHCHD6, CHCHD5, ZNF514, COL9A1, PODXL2, PALM3, LRRC40, HVCN1, RIPPLY2, TRABD2B, CALCOCO1, DCC, ABHD6, IL1RAP, ZNF385A, AIF1, TRIM23, C3orf49, ACTR1A, MGST2, FRRS1L, TMEM186, PBXIP1, GOLT1B, FAM78B,
DPH2, NBPF1, VIL1, NSUN5, ZNF621, TRAIP, SFRP5, SLC6A16, SCRN2, DOCK2, NFATC1, ALKBH2, ENTPD5, OSCAR, LRRN3, MAPK4, SORCS3, SEC14L2, TEX19, NPY1R, RPP40, ESYT3, NEIL2, IGFBP3, ERICH5,
DNAH17, CDT1, RCE1, PTPN21, GANC, SIT1, LRRC17, SYNE4, TEX14, RAD51C, TEX11, FAM50A, NRIP1, PDK2, TFCP2L1, NEFH, IFT52, SPIN4, FBXO10, CHRDL1, KLHL22, SETD1A, FAM171B, GNB3, KCP,
DNAH1, MMP14, ANGPTL1, PCSK9, ESPNL, NFRKB, SYT3, SPON1, NPDC1, ARHGEF28, SPAG1, TP53INP1, EMC2, ZNF264, IDH3G, PFKFB2, FBRS, CEP41, METTL18, HIGD1B, ADAMTS10, AXIN1, C10orf88, ZNF410, TWF2,
GEMIN7, HECW2, NPAS3, KLHL12, MGAT1, PUS3, SLK, PELO, SMG9, WDR12, SLC7A7, KCTD14, ZNF212, TXNL4B, CACFD1, TFIP11, TNFRSF10D, VPS9D1, SLC19A1, PYGB, ANXA6, MSANTD3, INPP5D, MKKS, GABRG2,
TMEM158, SPTLC3, TMUB2, MXD4, C19orf18, MYCBPAP, RANBP2, MCUR1, CNTN4, GLYATL2, NEGR1, NOSIP, RNPEP, CHMP2A, CCZ1B, DNAJC10, ORC6, VARS1, CD320, RCOR3, CCNT1, OBSL1, ATP6V1D, UGT3A2, EIF4G2,
RTN3, HIF1A, HERPUD1, PPWD1, FJX1, KCTD2, RELL2, CEP85L, CTSL, DTWD2, NR3C2, ODAD2, F2R, ELP1, ELAC2, DSTYK, DLG5, SS18, RAB11FIP4, URGCP, NAXD, LETMD1, OTUB2, TXNRD2, VBP1,
MRPL9, TAGLN3, CHRNA7, UBQLN4, CSTF2T, HDAC7, LRP11, ZMYM6, SLC25A16, UCK1, CHST10, POLR3C, PCGF3, EPCAM, SFSWAP, MYO1D, RABEP1, RAB25, PCGF6, PRPF39, EEF2KMT, TCTN3, ZNF581, CCDC160, ATN1,
RXYLT1, MRPL16, TALDO1, FLVCR1

Decreased expression (301):
NELL2, EIF3D, KCTD10, ACVR2B, RANBP3, RBMS1, NUDCD1, PRDM5, MRPL17, GPHN, MKLN1, SYAP1, ADNP2, YLPM1, MCM7, ATP8A1, CDC34, WARS1, PTCH1, SMARCD1, BLVRB, FBXO17, NCBP2, ENTREP3, DNAJC21,
SKA2, ACAP2, HIF3A, OGA, DDA1, THOC2, EFNA5, HECTD4, CRABP1, VAT1, SESN2, SPDYE3, PTOV1, ERVMER34-1, ISCA1, C1orf174, DUS4L, ARHGDIA, CDC16, FEZ1, SMTN, SLCO5A1, CEP76, CUL2, USP32,
TYK2, LONP1, KCNH7, MFN1, PARK7, MBD1, CHORDC1, KLHL25, BCL9L, DDAH2, THUMPD3, MEX3C, CENPT, SOX3, TMEM219, CTDP1, B3GALT5, FAM184B, FBXO2, SNTB1, GOSR2, ZNF880, KMT2B, MSN, GNL2,
HEATR3, SQSTM1, MICALL1, CREBL2, PCDHB2, SCO2, ELK4, AKAP13, AGTRAP, CFLAR, CLCN5, TERF2, RASSF7, RNF212, GRIN2B, LMBRD1, ZBTB9, UBE2O, SLC35B3, RPGR, PGBD1, STX3, STX2, USP24, UHMK1,
DACH2, MYOZ3, OIP5, USP36, EED, RHBDL3, RHNO1, FIBP, SNAPC4, CCDC24, GYG2, UTP14A, POP7, TMEM50B, MIEF1, IGSF9, KLHL4, DCTN6, L3MBTL2, SMIM13, UQCC4, TESC, CYFIP1, CYFIP2, MTRES1,
EXD3, MMAB, C8orf33, UBE2Q2, CDIPT, STARD3NL, CHST8, FAM149B1, AGAP3, MAN1A2, DNMBP, CCDC51, TRMT5, COG3, FBXO38, DTWD1, PRKACA, HSF2, TMUB1, NUP85, STON2, SOCS3, DMXL2, WDR74, GNPAT,
RPIA, SRRM3, STK24, BAIAP2L1, CDV3, TLE1, UBE2C, F11R, TCF20, LIMS1, FASN, ZNF519, MAD1L1, SUZ12, RBM28, BBS9, CADPS2, MCF2L2, PDCD10, FGD4, PIP4K2B, NARS2, NGRN, RBBP5, CHST11,
RABL6, GNG4, PSPH, EIF3G, KHDRBS2, ECT2, WASF2, CSNK1E, HSPG2, RNGTT, MGAT5, PHF21A, HDGFL3, ECH1, ZNF24, NAV2, SHPRH, CST3, TMEM200A, ZDHHC17, SEMA4D, TMEM120B, POLR2A, SRSF6, FGFBP3,
RCL1, SKIC3, KPNA1, SUMF2, DCTN2, AUH, NUS1, CHURC1, OGFOD1, TET3, OAZ2, WDR20, SHMT1, CCNC, RND2, FBXO34, JPH4, PHLDA3, SLC24A2, BCL2L13, MTA1, NUDCD2, RNF169, CAB39, SMIM15,
STAU2, PTBP1, RRP36, DGKH, CIB2, NELFA, SLC25A13, TNRC6B, ANAPC11, MPHOSPH8, H2AC20, ANO4, GLDC, CCDC150, FKBP15, MRPS25, IFT81, RBM23, NUP188, ZMYM3, MORN1, ZNF331, PTGR1, VAV3, NIT2,
AARS1, PHTF1, NOTCH1, ESYT2, CCDC127, UBE4A, RWDD3, PFKFB3, FARSA, RAVER1, CBLB, B3GNT2, TUSC2, KIF22, PDE4DIP, MINPP1, E2F7, SH3YL1, AGPAT5, PEPD, NIPA2, ZC2HC1A, HPRT1, ACAD11, LRIG2,
POLR2E, PKD2, CHD8, EIF2S2, LARP4B, NRG3, GALNT11, N4BP1, NECTIN2, SACK1D, GRK3, ZNF717, RHOT2, PANK1, WWP2, EIF2S1, TM2D1, CEP112, STRN4, FTSJ3, MAP2, YTHDC2, PRPS2, SCN8A, TOB2,
PIGU
